CPC006 PC3 24H-bjm-ctd2-9-10.0
Homo sapiens, Enrichr library LINCS L1000 Chem Pert

Set type: genes differentially expressed after treatment with a drug or compound
Resource: https://clue.io/

Up-regulated or higher (223):
DDX31, ANP32A, ALDH3A2, RAD50, EN1, TBC1D1, OR10J1, GDI2, FAM234B, INTS9, NCR1, ATG9A, GZMA, LAP3, CACNA1D, MTMR7, APOE, HUS1, WASHC3, IGFBP1, GRID2, ZWILCH, PAX4, NR0B2, RASA1,
JPT2, CACNA2D2, PNLIPRP2, RAD51C, MAIP1, DNAJC6, CCNA2, CBLL1, IL22RA1, CACNA1C, DRD1, GNL3L, BTF3P11, COX16, TMEM97, GLO1, LSM14A, RPA1, ZNF83, ATXN10, MAP2K2, CHAC1, PHKB, QKI, DPT,
OGT, LOX, EZH1, RFX1, DNMT1, TERF1, CNPPD1, BCL2L13, COPZ2, PPP3CB, TANC2, NQO2, RSU1, EI24, TRIM13, DNASE1L2, DSTNP2, WNT7A, DICER1, NOTCH2, RFPL2, HSD17B11, ZNF821, PSPH, CNOT8,
CREB3L1, NOP14-AS1, PLPBP, ZNF329, CDK10, AIRIM, C2CD5, ADCY2, C5, ERG, BCKDK, IL27RA, SLC25A46, GNG13, PMPCA, KRT5, NR3C1, NFIB, POLR2I, RREB1, HSPH1, EMC7, OR7C1, CPD, NPEPL1,
NR0B1, TM2D3, TG, GTF2E2, VWA7, RTN3, UBQLN2, TALDO1, ARHGAP33, DCAF10, KCND3, CFH, CMAS, PTPRJ, HUNK, CAV2, EHD1, CD4, LINC00588, KCNJ1, MEIS3P1, NOS2, NBR1, ATP6V0A2, KAZN,
NR4A3, ECEL1, PROM1, NOS3, REEP4, CHMP4A, ALDH1L1, NUBP2, ITM2B, MNAT1, PTPRC, PYY, RPL18, AP2S1, ACD, PCLAF, PKLR, SNCA, ADCYAP1, SMARCA4, MLEC, PMP22, CDC14B, BRD3OS, FGA,
NPBWR2, NR2F6, DDX49, KIF18B, SOX11, EDEM3, TM4SF1, IGHM, ATP2B1, DPM2, TMEM156, LILRB3, ITCH, OXSR1, BCL10, PTGDR, DNAH9, PIGF, PGRMC1, NALF2, DDX28, EPS8, AGO2, ST3GAL6, F3,
ASRGL1, WFDC8, GPR107, C2CD2L, TAF4, CDC14A, EDA2R, CYP2W1, MARS1, SLC27A3, TAX1BP1, RGS5, ITGB3, WSB2, PKP3, DBH, CCDC91, ITPR2, RFC5, ENPP1, CFLAR, AUP1, GOLGA1, KCNJ12, DPM3,
CRCP, FAM131B, CAV3, ARHGAP35, NRP2, LIG3, ADCK2, IDUA, ARHGAP12, PACSIN3, MT1G, RARB, TCP11L1, AAK1, IFI44L, NCR3, ANGPT2, TSKU, CNOT3, ESM1, JAK1, ITGB1BP1, SRCAP

Down-regulated or lower (242):
DNAJB5 SPTAN1 CALM1 ELAVL1 COL5A1 ADCY2 COMT COPB2 CALR EPX NPRL2 CADM4 EML3 GFPT1 RAC2 FDFT1 ACVRL1 GPER1 IKBKE WASF3 AMT GRK3 CNOT7 ALDH4A1 TMCO1
HGF FRAT1 OXCT1 BACH1 ABI2 ZSCAN16 EIF2B3 NUP62 EGR4 FCER2 VAT1 GSTZ1 ADAM5 PSME2 GUCY1A2 RUVBL1 ACRV1 BCAM ASMT H2BC5 LRRC41 DDR2 RTRAF DDR1 DNM1
GPR161 CA12 FRAT2 NISCH EGR1 DAXX EIF4G1 GPATCH3 CYB5R4 CTNNAL1 CD84 ZNF787 CASP10 COL1A1 HSPB1 HROB AMBN ANK3 GMIP CLDN9 ENOPH1 ADGRL4 GK CEP68 ITGB5
ARHGEF40 PPP2R5B H1-1 GABRR2 FUBP1 CIZ1 GNLY EDNRB DBP ARMC8 H2AZ2 CD47 DNPH1 STAT5B AMZ2 ILK ENSA COL19A1 DNAJC1 COPZ1 ELF4 CDC16 MAPKAPK2 CCT8L2 CHD4
CDKL5 S100A13 EDN1 ARPP19 COL4A6 CD86 ESRRA CD81 APPBP2 PLK1 CNIH1 ATXN7L1 CDC123 KIF14 KLK1 ALAD EFNA4 CAPRIN1 GUCA2B ACTB CLTA CLINT1 CES3 FXYD3 GFI1B
ZC2HC1C CYP2D6 SKIC2 UTP25 C2 CNTNAP1 RECK ARHGDIB CROCCP3 DCP1A SH3BP5 ALDH7A1 GJB5 CCDC33 DDX3X DBN1 NRAS ARSB FERMT2 APLP2 GPLD1 ARHGAP1 GPX7 MIA2 CUX1
C2CD2 DCPS ASGR2 MYO10 DGCR5 EID1 LAGE3 NUP133 APC2 CTAG2 PRUNE1 APOBEC3C CENPC ADAM28 AMH CLU ARFIP2 APC FGF18 ADGRB3 SMNDC1 BEND5 BCL7B AGRN ALOX5
ATP6V0A1 CDC14A GAP43 MYL9 FAM53B FGFR2 CAPNS1 ZSCAN12 GATA2 DBI BTN3A1 GTF2A1 SLC5A6 CSH1 DEGS1 GHRHR ATP5MJ TSR3 ATP2B1 GOLGA7 ANK1 ADAMTS2 EVA1B CHRNG EGFR
CKLF EBP MAPKAPK5 GTPBP4 BAD ACTR5 AMD1 H2AC6 RPN1 DEFB1 CDH18 DNAJC6 KRT8P12 CPNE1 CCDC40 LSR CACNA1C CTSE NENF CHD9 CNTLN CTLA4 GAL DRG1 LINC01558
ABCC2 CLEC5A HES1 ACAA2 EIF4ENIF1 CACNB1 ADCK2 EVX1 HARS2 COA1 DENR ERAP1 ATG12 COL10A1 CENPE ASB1 GPX1
